# CHRNA7

Organism: Homo sapiens
Source: Harmonizome dataset LINCS L1000 CMAP CRISPR Knockout Consensus Signatures
Set type: gene perturbation
Association: gene-gene associations by differential expression of gene A following perturbation of gene B
Measurement: gene expression by L1000 assay

cholinergic receptor, nicotinic, alpha 7 (neuronal). The nicotinic acetylcholine receptors (nAChRs) are members of a superfamily of ligand-gated ion channels that mediate fast signal transmission at synapses. The nAChRs are thought to be hetero-pentamers composed of homologous subunits. The proposed structure for each subunit is a conserved N-terminal extracellular domain followed by three conserved transmembrane domains, a variable cytoplasmic loop, a fourth conserved transmembrane domain, and a short C-terminal extracellular region. The protein encoded by this gene forms a homo-oligomeric channel, displays marked permeability to calcium ions and is a major component of brain nicotinic receptors that are blocked by, and highly sensitive to, alpha-bungarotoxin. Once this receptor binds acetylcholine, it undergoes an extensive change in conformation that affects all subunits and leads to opening of an ion-conducting channel across the plasma membrane. This gene is located in a region identified as a major susceptibility locus for juvenile myoclonic epilepsy and a chromosomal location involved in the genetic transmission of schizophrenia. An evolutionarily recent partial duplication event in this region results in a hybrid containing sequence from this gene and a novel FAM7A gene. Alternative splicing results in multiple transcript variants. [provided by RefSeq, Feb 2012] (NCBI Entrez Gene Database, 1139)

Increased expression (250):
TMSB15A, CA2, GAS1, PRDX2, DNAJA3, CXCL14, ADO, RPS4Y1, FGFR3, LCP1, HOXC6, OLFM1, CD36, CCNF, LAMP5, IMPA2, NR2F1, LY6E, ADIRF, KDM5D, FXYD6, SLIT2, SEPTIN10, C7, GAL,
CPVL, NLGN4X, RTN2, EGR2, TFDP1, EIF1AY, HADHA, DCXR, COL3A1, TFF3, ENPP2, FASN, ABCA8, HSD17B2, TSPAN8, ARID4A, CXCL12, ADH1B, NPY1R, POGLUT2, ADH1C, TOX3, CASP2, CFH, BTBD3,
LIG1, PLK1, GATM, PTCH1, SEMA6A, RET, CRIP2, REEP1, ARHGAP29, KCNE4, PCSK6, PRKAR2B, PTGIS, PCK1, KIF20A, LEPR, TCF21, DPYSL2, EEF1A2, TUBGCP3, NETO2, SLC75A1, NID1, HELLS, EGR3,
HMGN5, MFHAS1, PTGER3, PPARG, RAPGEF5, NTS, SCD, LDB2, SKP2, HMGB3, KLHL23, SPRY2, DEGS1, RPA3, BEX1, PRKD3, MMP1, PCOLCE, DUT, STAT5B, CDCA4, FOXF1, CTBP1, BDH1, NSD2,
POLE2, CGA, HS3ST1, TPBG, ZW10, SPARCL1, BCHE, FBXO5, KAZN, DDX3Y, TMEM47, NCAPD3, FABP4, FKBP1B, GINS1, CDKN2C, PRIM1, NHS, ATP1A1, FOXM1, PRC1, AKR7A2, TMEM176B, RNF4, CDC7,
COL14A1, RPS6KA5, PDGFRL, INSIG1, BEX3, ANKS1A, PRKCB, TNNT1, C1orf115, LMNB1, ICMT, ANXA5, RBBP4, PLCB3, FANCL, FTO, RNASE1, CALCA, TWIST1, RUFY3, SRSF1, C8orf33, ID4, ACYP1, AGTR1,
CPS1, TFPI, OIP5, SPC25, MELK, MDFIC, UNG, PLAGL1, THY1, MGLL, UBR7, SPON1, SLC20A1, PDZD2, SUB1, VCAM1, SLC4A4, GSTM3, PDLIM3, FANCG, MFAP4, SLBP, NEIL3, PRR5L, MSX1,
ADCY3, PPA2, PCNA, EIF5A, GGCT, ARHGAP19, DHFR, TNFAIP6, CCL8, MCM2, C2CD5, RMI1, TAF9B, TMT1A, COQ8A, PCGF3, OGN, RAD51AP1, DEPDC1, NUDT21, RBBP8, CYP2B6, CDKN1B, TCFL5, LBR,
SACS, CDH11, GTSE1, ADD1, KIF18B, FANCI, DDX39A, HSD11B1, KANK2, TRIM36, LPCAT1, PLAT, TSPAN13, STMN2, VPS28, ASF1B, CCND1, SDC2, RUVBL1, FBLN5, PCDH17, CPT1A, PXMP2, NUSAP1, SFRP1,
GPAA1, MTHFD1, SERPINA6, NES, ISL1, COLEC11, EXPH5, RASIP1, OGT, ZWINT, PTPRN2, CDH5, LANCL1, NEMP1, PER3, NANOG, PBK, PDZK1, FRZB, HMG20B, GUCY1B1, NDN, CBR3, RFC4, PIK3C2B

Decreased expression (249):
HSPB1, LTF, S100A8, XIC, CXCL8, IPO13, GPRC5A, LCN2, ISG20, CDKN1A, IKBKE, KYNU, KRT15, KRT6A, ANXA1, CSTA, S100A9, SAT1, TNFSF10, CD74, CXCL5, RELB, RHOB, POU2AF1, HSPA1A,
CXCL1, H2AC6, TGFA, CCL20, CA12, CEMIP, PDZK1IP1, MT1X, TPD52L1, MAL, MZB1, UBE2L6, CYP1B1, KRT14, ALOX5AP, ALDH1A1, PERP, CFB, ROBO1, PCP4, ARHGEF3, CD9, KRT5, KRT13, ZNF91,
TNFRSF12A, YME1L1, LBH, IL32, CSGALNACT1, SVIL, PIK3IP1, SLC2A5, POLDIP2, LPAR6, HERC6, INPP4B, TM4SF1, SPRR1B, CD163, S100A12, DDIT3, SERPINB2, LAMC2, CD3D, ZMAT3, DSP, CRYAB, MX1, PRAME,
IL1RN, TRIM29, H2BC5, DEPP1, BTG2, FGFBP1, PEG10, KRT6B, CCN2, JAG1, LCK, MVP, FOSL2, SPRR3, ADM, SERPINA3, NEU1, SSX1, RRAGD, TIPARP, TRIM22, ITGA3, AIM2, MMP7, PMEPA1,
MYO5A, SLC7A7, KRT81, ZHX2, TACSTD2, HOMER2, TXNDC9, KLHL24, IFI27, IFIH1, TNIP1, CSTB, ALDH2, BIK, DEPTOR, BCL2A1, HDAC9, CYB5R1, SLPI, KRT7, S100A11, RFTN1, SLC1A1, YPEL5, PI3,
CD19, IRAG2, TNFAIP3, NRCAM, CYP24A1, PARD3, SH3TC1, OLFM4, SOD2, ZNF430, WAC, ISG15, CTSB, P4HA2, CYBB, GALNT1, FPR1, LY96, MICAL2, PGGHG, EVI2A, YBX3, PLCB1, SP100, RIOK3,
ABI1, CXADR, SLC5A6, PLAUR, GRN, DKK1, EMP1, NCF2, TCL1A, STAT1, LHFPL2, CD55, CD14, PAX5, PDE8B, ECM1, RCBTB2, TGM2, CD79B, IFIT1, HSPA6, ANKRD28, H1-2, RGS10, HMOX1,
IFI44, CA8, PALLD, VTCN1, KRT16, LAMB3, NEBL, CHI3L1, CD52, DNAJB9, CXCL2, INHBA, JUNB, ABLIM1, PARP12, RSL1D1, H2AZ2, SLC6A14, VAMP8, ZIC1, FKBP11, CORO1A, VEGFA, S100A7, OAS2,
CD79A, GALNT14, IRF6, ZNF185, RHCG, FHL2, CXCL3, PMAIP1, FSTL3, TRIM16, RBKS, IFIT3, PXN, PRSS23, FN1, S100A2, GADD45B, LEF1, MS4A1, ACAA1, HDDC2, DNAJB2, BAZ2B, CRNN, NEDD9,
PLIN3, ZC3H12A, SAMD9, SLC12A6, GADD45A, VGLL4, RHBDF2, PSMB9, MYH9, EIF5B, CLEC2B, BTF3P11, CHIC2, GLRX, UPK1B, ETHE1, ZBED2, PTPRK, TGFBI, UQCRH, HEBP2, IL1B, TREM1, MBD2

Link: https://ncbi.nlm.nih.gov/gene/1139
